# CRCGN010_HEPG2_24H:M05

Organism: Homo sapiens
Source: Harmonizome dataset Carcinogenome Chemical Perturbation Carcinogenicity Signatures
Set type: small molecule perturbation
Association: gene-small molecule perturbation associations by differential expression of gene following small molecule perturbation
Measurement: gene expression by L1000 assay

tris(2-chloroethyl) phosphate 2.51 um perturbation at 24 h in HEPG2 (Carcinogenome)

Increased expression (31):
- HERC6 (HECT and RLD domain containing E3 ubiquitin protein ligase family member 6)
- UBQLN2 (ubiquilin 2)
- HYOU1 (hypoxia up-regulated 1)
- AXIN1 (axin 1)
- CYCS (cytochrome c, somatic)
- VAV3 (vav guanine nucleotide exchange factor 3)
- LOC122526780 (uncharacterized LOC122526780)
- CLPX (caseinolytic mitochondrial matrix peptidase chaperone subunit X)
- IDE (insulin degrading enzyme)
- VPS28 (VPS28 subunit of ESCRT-I)
- MAP7 (microtubule associated protein 7)
- RPL39L (ribosomal protein L39 like)
- MEST (mesoderm specific transcript)
- TIMM17B (translocase of inner mitochondrial membrane 17B)
- CSK (C-terminal Src kinase)
- PLS1 (plastin 1)
- HLA-DMA (major histocompatibility complex, class II, DM alpha)
- GPER1 (G protein-coupled estrogen receptor 1)
- NMU (neuromedin U)
- CRTAP (cartilage associated protein)
- H2BC12 (H2B clustered histone 12)
- DNAJB2 (DnaJ heat shock protein family (Hsp40) member B2)
- ABCC5 (ATP binding cassette subfamily C member 5)
- PACSIN3 (protein kinase C and casein kinase substrate in neurons 3)
- HSPA8 (heat shock protein family A (Hsp70) member 8)
- NOSIP (nitric oxide synthase interacting protein)
- OAS1 (2'-5'-oligoadenylate synthetase 1)
- MAMLD1 (mastermind like domain containing 1)
- HSPA1A (heat shock protein family A (Hsp70) member 1A)
- GPATCH8 (G-patch domain containing 8)
- DDX60 (DExD/H-box helicase 60)

Decreased expression (14):
OXA1L KDM3A GTPBP8 YME1L1 CHMP4B GNAS TM9SF3 DNAJA3 CAB39 ST6GALNAC2 ERC1 PCNA SCMH1 TNS4
